Gene set: A549 NILOTINIB 1ΜM 24H
Species: Homo sapiens
Database: Enrichr library Sciplex Drug Perturbation Signatures 2025
Set type: genes differentially expressed after treatment with a drug or compound
Resource: https://jaspar.elixir.no/

Up-regulated or higher (496):
PSMD2, AKR1C2, MBTD1, ABTB3, CTDSPL, OSTM1, SH2D4A, SMARCA5, EDN1, RPL35, MLEC, ASCC1, TCF7L2, NCKAP1, HECTD2, ST7L, FXYD5, IDE, RTN4, TSR1, SRC, TCTN3, ATP5MF, IGSF11, CLEC16A,
PIK3R1, ACSL3, NUP153, PKM, ENO1, SIL1, CALR, SGPP1, MRC2, BRCA2, PRPF40A, AKR1C3, SLC5A11, ATP5MC1, SLC38A10, TMEM164, SLC31A1, RRBP1, CADM1, NUDT5, MRPL12, AHNAK, LRIF1, TOP2A, PIGO,
RDH11, TMEM123, KMT2C, NEBL, RBBP8, CTSB, UBP1, NEIL3, SNX1, CLIP4, LDHA, RESF1, COL5A2, S100A4, TIMELESS, ATP2C1, SLC2A13, RPAP1, MUC5AC, RPL23A, KANSL1, DCTN1, MYL6, TMSB10, HNRNPUL1,
EFNA5, KRT7, TGFBR3, TANGO6, VPS36, RAB3D, TMPO, MIB1, BAZ1A, RAN, RANBP2, GPHN, NAP1L1, EIF3A, ABI2, SLTM, NOLC1, KRT81, FTH1, VDAC1, RUFY1, NCKAP5, MRPL13, YY1, MCM4,
EIF3I, CDIN1, PGRMC1, SMC3, SF3B3, TBX18, HSP90AB1, CYBC1, MNT, GLG1, VPS72, USP40, COP1, CAPN2, RPL4, TUFM, RPS27A, PCNP, DLG5, TLN1, PUM2, VIM, HARS1, HSP90AA1, ERCC6L2,
CREBBP, TSC22D2, BRI3BP, CEP128, KNTC1, CD151, CLSPN, TSPAN4, NACC2, IGF2BP1, CCT4, MAP4K4, IQGAP1, CENPK, TGOLN2, PRRC2B, MYO1E, UVRAG, LASP1, SYNGR2, XRN2, TBC1D5, DTX2, TLK2, NUCKS1,
CDC27, MRPL37, UTP20, DSPP, ANKIB1, TMC7, SEMA3C, GIT1, ELOVL5, ANTXR1, SPRED2, CELSR1, PRKDC, NRP2, FANCA, FOXRED2, SOCS4, ITGA6, RPL37, YTHDF2, EPRS1, ZNHIT1, PRKAR2A, IP6K1, HUWE1,
AVEN, YME1L1, GNAQ, SKAP2, ADCY9, PAWR, PRELID1, TOMM40, GTF3C1, PREPL, LRRFIP1, RCAN3, TRERF1, GSR, MDN1, ARHGAP32, PRPF6, RELCH, BRMS1L, TNKS, PABPC1, MAP1B, DHX9, SCFD2, EIF4G1,
ELAVL1, MGME1, ASPH, TRIM56, SND1, LCLAT1, SEPTIN9, APP, NCBP3, WDR33, PRRC2C, CD81, CHD8, EZH2, GNA13, ANAPC5, RPL32, SRP72, MKI67, SAMD4B, ATAD2, ERCC1, INTS7, ALDH1A1, AKR1B10,
CCND1, MTDH, ZFAND5, PBX1, VCP, FMN1, STAU2, BCAR3, NHP2, TUBB, RC3H2, PKN2, MORC4, TASP1, ANP32B, EPB41L1, DCBLD2, TAF1D, RPL7, MAP2K1, FADS2, XPO1, FBL, NSD2, PHF3,
ACTR2, E2F3, POTEF, FANCM, SNRPB, HMGXB4, SEC61A1, FAT1, ZNF638, SIPA1L3, PEPD, YWHAE, DNAJC5, EEF2K, HERC2, CSNK1G2, CD44, PPM1G, ANXA1, NCEH1, RPS8, SLC25A3, SSR1, ATP6V0A1, MVP,
SUMO2, MYADM, SFTPA2, UACA, SURF4, DOCK10, CEACAM6, CHRNA5, FUBP1, ACTN1, SF3B5, ARHGEF11, AP2S1, CHD4, HJURP, RPLP2, DKK1, AIG1, TFB1M, DCTN4, UBE2Z, RUVBL1, SFI1, ACAP2, TSR3,
SLC16A4, AUTS2, TRIP12, AP2A2, DENND1A, SYCP2, PSMC4, KPNA2, ACTN4, STEAP2, PCYOX1, ZC3H3, RPS2, RPL36, S100A6, SLC1A5, KNL1, SH3PXD2A, CAPNS1, TMEM64, UBL4A, BRCA1, FTO, CMIP, TSPAN14,
SLC25A15, RPS19, GRAMD1A, RAPGEF2, KIF11, ROCK2, TUBA1B, ATP13A1, SEPTIN6, ARHGAP17, GPS2, UBR5, POLE, PDS5B, CENPF, PFN1, HSPA5, PLEC, NUP155, S100A10, OSBPL3, ATP5F1B, CYBA, METTL2A, TUBA1C,
RHOT1, PRDX3, ANKRD11, CTCF, TPI1, SLC30A5, CANX, VEZT, TLK1, ZC3H13, CALM2, COL27A1, ADAR, NAP1L4, TNRC6B, YARS1, CST3, PDSS1, MEAK7, CPNE3, PALB2, PMEPA1, SPTBN1, GINS1, EIF2S3,
NVL, MYPOP, EIF4G2, NAA10, PANK2, DAND5, PRIM2, GGT1, SON, PGK1, MYBBP1A, TSEN2, EIF5AL1, PHB1, SERF2, FANCI, GAPDH, NUP160, RBMS2, PPIB, CEP89, DYNLRB1, TKT, KRT18, VOPP1,
BTBD10, RNF4, RBBP6, RCOR3, BAZ2B, PDS5A, COG5, AGR2, LAMB1, TUBB4B, PRPSAP2, DYNLL1, PTPN9, NSUN4, EIPR1, PTMS, ANP32A, SELENOI, CNNM3, FHL2, ALDH3A1, HMGA1, RBM3, CD164, RPL30,
HSPB1, MAP2K6, MED6, JPT1, RILPL1, PDK4, NOP56, ASPM, NME1, PRMT3, NCOA3, LRP1B, ACTG1, IL13RA1, AXIN1, GABRB3, IL18, BSG, CLIC1, ADCY6, GCLC, DST, ZFR, NUCB2, MED13L,
CCT7, LSG1, RPLP0, TACC1, TESC, QARS1, SREBF1, KRT8, COX8A, AMN1, CDK5RAP2, HCFC1, POGLUT1, FOXK2, TBC1D22A, GNPDA1, TFCP2, CCDC88A, DENND5B, MLKL, ATP6V0E1, RABL6, KANK2, MINDY3, AUP1,
SLC12A2, PHPT1, ZFP36L2, USP32, ZNF609, ITGB1, COPS3, SRGAP2, EIF2S1, MAP4, ITGB4, SLC35B4, NEDD8, PRDX5, FTL, ANKRD12, CLOCK, EHD2, GOLM2, RPL37A, CELF1

Down-regulated or lower (499):
AARS1, ABCC1, ABCC2, ABCC3, ABCC4, ABHD3, ABL2, ABLIM1, ACACA, ACACB, ACADVL, ACBD6, ADD3, AGAP1, AGFG1, AKAP12, AKAP13, AKR1B1, AKR1C1, ALDH3B1, ALG8, ALKBH5, ANK3, ANKRD27, ANKRD44,
ANXA4, APLP2, AQR, ARFGEF3, ARHGAP26, ARHGAP29, ARHGAP5, ARHGEF12, ARHGEF28, ARID4A, ARID4B, ARIH1, ARL15, ASAP1, ASH1L, ATOSA, ATP8B1, ATRX, ATXN1, ATXN2, AVL9, AVPI1, BASP1, BCAS3, BCAT2,
BCL11B, BCL2L1, BICRAL, BMPR1A, BMPR1B, BNIP2, BOD1L1, BPTF, BTBD7, C1S, C5, CA12, CAMSAP2, CATSPERB, CCNI, CD109, CDC42BPA, CDK13, CDK19, CDKAL1, CEP95, CFDP1, CFLAR, CHD1L, CHD9,
CHPT1, CLIP1, CLIP2, CLMN, CMC1, CNKSR3, CNNM1, CNNM2, CNOT10, CNTN1, CNTNAP3B, COL4A4, CP, CRIM1, CRTC3, CSGALNACT1, CSNK2A2, CSPP1, CTNND1, CTSD, CUL4A, CUX1, CYB5B, CYP20A1, CYSTM1,
DAPK1, DCAF5, DDI2, DDX46, DDX50, DENND5A, DHX37, DLGAP4, DNM1, DNMT3A, DOCK5, DOCK8, DPYSL2, DSTN, DUSP16, DYM, DYNC1H1, DYNC1LI2, DYNC2I2, ECE1, ECI1, EHBP1, EHMT1, EIF3D, EIF3H,
EIF4E2, ELOVL6, ENOSF1, ENSA, EPC1, EPS8, ERBIN, ERN1, ERRFI1, EXOC6B, EXT1, FAF2, FAM13A, FAM174B, FBXL20, FCGBP, FGB, FGG, FHIT, FIGN, FLVCR1, FMNL2, FN1, FNDC3B, FOCAD,
FOXN2, FRMD3, FYCO1, GALM, GAREM1, GCLM, GEN1, GLIS3, GLS2, GLYR1, GMDS, GNE, GOLM1, GPATCH1, GPATCH8, GPCPD1, GPRC5A, GTF2IRD1, H2AC6, HACD1, HECTD1, HEXB, HGSNAT, HIF1A, HIP1,
HIPK2, HIPK3, HM13, HNRNPF, HNRNPL, IGF2BP3, IL15, INPP4B, INTS14, INVS, IPO7, ITGA2, ITGB5, JADE1, JAK1, JMJD1C, JUP, KANK1, KDM2A, KDM3B, KDM4B, KDM5B, KDM6A, KIAA0319, KIAA1958,
KIF13A, KIF1B, KIF5B, KLF3, KMT5B, KPNA6, KYNU, LARP1, LARP1B, LDLR, LGR4, LHFPL2, LIMCH1, LIMD1, LLGL2, LMBR1, LMCD1, LMNA, LMTK2, LPGAT1, LPP, LRMDA, LRP6, LSM14A, LTBP1,
LYN, MACF1, MAML3, MAN1A2, MAP3K13, MAP3K2, MAP3K20, MAP3K21, MAP3K8, MAP3K9, MAP7, MAPK6, MARK3, MBNL1, MDM2, MED13, MEGF8, MEGF9, METTL16, MFF, MFSD6, MGLL, MIA2, MICU1, MKLN1,
MORF4L2, MROH1, MRTFA, MTA3, MTHFD1, MTHFD1L, MTUS1, MYCBP2, MYO10, MYO18A, MYO1B, MYO1D, NAMPT, NBEA, NCOA2, NECTIN2, NEDD4, NEDD4L, NEDD9, NEO1, NF1, NFAT5, NFATC3, NFIA, NOL11,
NOP58, NPC1, NPEPPS, NPLOC4, NR4A1, NR6A1, NRAS, NRCAM, NRDC, NRG1, NRP1, OGA, OLA1, OPHN1, OSGIN2, P3H2, P4HA1, PACS1, PAFAH1B1, PAFAH1B2, PAK4, PAPPA, PAPSS2, PARG, PARP4,
PARVA, PATJ, PCDH9, PCDHB16, PCED1B, PCSK5, PDE3A, PDE4D, PDE7A, PDE8A, PDGFD, PDIA3, PER2, PHC3, PHF20, PHF21A, PHLPP2, PHRF1, PIP4K2B, PLA2G4A, PLCB1, PLPP1, PMM2, PNISR, PNPT1,
POM121C, PPP3CA, PPP6R2, PRKCSH, PRKD2, PRKD3, PRKRIP1, PROC, PROSER3, PSMB7, PSME4, PTBP3, PTGR1, PTP4A1, PTPRA, R3HDM2, RAB10, RAB2A, RAB6A, RABEP1, RACK1, RAI1, RAP1B, RAPH1, RARRES1,
RBM39, RBM47, RERE, RHPN2, RIC8B, RNASE1, RNASE12, RNF111, RNF145, RNF19A, RNF213, RNF216, RNGTT, ROBO1, RPH3AL, RPL18, RPL22, RPL23, RPS11, RPS13, RPS17, RUSC2, SCAMP1, SCAP, SEC14L1,
SERINC5, SERPINE1, SETBP1, SHLD1, SHLD2, SHTN1, SIK2, SLC20A2, SLC23A1, SLC25A21, SLC25A37, SLC25A43, SLC35F3, SLC38A2, SLC6A4, SLC71A2, SLC9A7, SMARCC1, SMIM14, SMURF1, SNX29, SOS1, SPAG9, SPATS2, SPATS2L,
SPG11, SPG7, SPIRE1, SPPL3, SQSTM1, SRGAP1, SSBP2, SSH1, ST6GAL2, STAT3, STK24, STK39, STRN3, STX5, STX8, SUPT16H, SUPT3H, SYNE2, SYT1, TACC2, TADA2A, TAF15, TANC2, TAOK1, TAOK3,
TAPBP, TARS2, TBC1D8, TCF25, TCP11L1, TENT4B, TEX10, TFB2M, TFPI, TFRC, TGFBI, THADA, THSD4, THSD7A, TJP1, TM4SF20, TMC5, TMEM41B, TMEM44, TMOD3, TMPRSS4, TNFRSF10B, TNIP1, TNPO3, TOGARAM1,
TOM1L2, TOP6BL, TOPBP1, TOR1AIP2, TP53, TPCN1, TPM1, TPM4, TPT1, TRA2A, TRAP1, TRAPPC9, TRIO, TRIR, TSC2, TTC28, TTC7A, TXN2, TXNRD1, UBAP1, UBE2D2, UBE2G1, UBE2H, UBE2N, UBE2R2,
USP25, USP34, USP36, UTRN, VPS54, WAC, WASL, WDPCP, WDR43, WDR44, WIPF2, WNK1, YBX3, YEATS2, ZBTB20, ZCCHC7, ZCCHC8, ZDHHC17, ZFAND3, ZFAND6, ZMAT4, ZMYM4, ZNF280D, ZNF346
